Organism: Homo sapiens
Source: Harmonizome dataset CMAP Signatures of Differentially Expressed Genes for Small Molecules
Set type: small molecule perturbation
Association: gene-small molecule associations by differential expression of gene following small molecule perturbation
Measurement: gene expression by microarray

Increased expression (93):
SLC37A1, TRMT61A, TFPI, OR10H1, ZFHX2, SMG7, IGLV1-44, PLAC4, RUNDC3B, OAS2, GABRB2, INO80B, UBOX5, RUNX1, KCND1, ATP10B, NQO1, MNX1, NT5E, NPRL2, AHI1, SERPINA5, DOP1B, PLA2G3, LIMK1,
ZNF286A, CYLD, CAMKK2, PDGFRL, TMEM63A, CD84, SPDEF, KLHL36, APOBEC3G, AP3S2, ZC3H7B, GUCA1A, COL1A2, BMP1, PCSK2, IGFBP5, TRADD, PIGQ, COL10A1, CBX8, GPR107, NPEPL1, STX1A, BCR, UPP1,
SNPH, ABHD2, PACS1, COL17A1, FCN2, FBXO22, KCND3, CXCR1, ATP13A2, ASPSCR1, P2RY11, CYP2A6, PLD1, HRH2, VCAN, F11R, PODXL2, FYB1, DCAF17, CREBZF, APOC4, PDGFRA, FRS3, RDX, ZNF609,
DSC3, DST, LMTK1, PYCR3, ZER1, PGGHG, SEL1L, BIN1, PPP1R26, PPP1R2C, PPIC, SLC25A30, APC, PLK3, DNAJA4, MTARC1, SPAG11A, SHANK2

Decreased expression (96):
GPR27, IL4R, ZNF671, SGCE, ACP3, DDX6, KYAT1, DGKG, SCD5, BNC2, PLCD1, PMCH, ZNF225, TICAM1, ZNF493, PER3, ANKFY1, PIM2, FCGR1A, PKIG, H2BC10, TBC1D17, TRPV1, CDR2L, TRAF2,
PCDHGB5, CTRL, TSC22D4, UAP1L1, STAT5A, FMOD, RAB13, ARRB1, CALCOCO1, SERTAD3, OR1D2, UPB1, LY6E, CFP, TRIM45, RAB17, SNX15, PDLIM2, HP, C1orf105, BSCL2, ASPN, IL1RAPL2, TUBA3D, EPHA4,
SP1, SLPI, RNF121, SLC9A1, SLC5A5, TRIM22, ACOX2, HERC3, ADAMTS5, TMEM120B, SPR, ALDH2, THEM6, SPIDR, PLP1, FAAP24, H2BC4, ERN2, ACADS, SPATA2L, CBX4, SLC16A4, P2RY6, TIAM2, ZNF250,
ZNF574, NPIPB15, POM121, RHBDF1, PADI2, SULT1B1, MAP3K8, CD300C, CYP2W1, CRADD, GPATCH3, CNR2, BICRA, PGPEP1, CENPB, THBS4, MINDY3, RPL10L, GPNMB, C8orf44, CD101

Set: Prestwick-674-2179
